# Jurkat Samples Tal1 Complex GSE97513 8

Organism: Homo sapiens
Source: Enrichr library RNAseq Automatic GEO Signatures Human
Set type: genes differentially expressed between conditions of a GEO RNA-seq study

Up-regulated or higher (249):
GLIPR2, DNTT, PIMREG, PRP4K, SRGN, GGT2P, S100A4, CLIP2, STAT4, GABARAPL1, CYFIP2, WDFY1, PTK7, CDKN2C, RIPK4, CHRNA3, MTDH, ITPK1, TRAF1, FLNB, NUCKS1, ZP1, IFITM1, CCDC71L, TUBB3,
ASF1B, FAM110B, SH3GL3, OR10R3P, IGFBP6, PRKAR2B, IGF1R, SLC46A3, KCNMB1, SVEP1, CD59, DNMT3B, ITGA6, TREML2, FAM91A1, GALNT12, NLRP1, NKG7, TSPOAP1, CD1C, DAAM2, PDCL, ACSL6, CIAPIN1, MCEMP1,
KCTD2, TNRC6C, FAIM2, RINL, TRANK1, PXDN, LINGO4, B4GALT1, OR10R2, RIMS3, ZNF672, APAF1, TRAF3IP2, SRSF8, BATF, CCDC78, MRPL58, PTPN3, MCUB, JAKMIP2, ATP9A, GCH1, ERAP1, ENDOG, THY1,
RCOR2, SYNE1, NT5E, TLR9, IGSF3, ADAMTS17, NECTIN1, RP11-295P9.13, ULK1, IFI6, IKBKGP1, MBNL1, ARAF, RHOF, C12orf75, TUBA1A, PACSIN1, ID3, GPATCH11, B4GALNT1, EPB41L4B, FGR, SLC25A25, SIAH2, XXBAC-BPG32J3.22,
CD72, PIK3AP1, PSMD10, GRID1, GPSM1, TMEM128, BMP10, CIB1, ITM2C, RORC, NPTN, SMPD1, FBLN2, ASPDH, SLC43A2, UBTD2, APMAP, TNFRSF4, FA2H, LGALS1, TMPRSS3, RAG2, CD1A, KCNK17, PPIL4,
PRF1, VAMP3, HMGN4, AFAP1L2, MTF2, AQP3, RGL1, FZD6, GRK3, IL10RA, CORO1A, DPYSL2, SYT11, CD1E, FLJ42102, SNX12, DAZAP2, NFATC4, ATP5MC1, ENPEP, FYTTD1, CD79A, ITGB7, USP10, MKRN1,
PSTPIP1, CHRNA6, RGS9, POLR2G, ARHGEF4, OAS1, DEK, TRAFD1, APBB3, PTCRA, KIF5B, ADGRG1, PHEX, GBP1, DDB2, PCLAF, AP2S1, LSM6, NKAPD1, STRA6, TUBB2A, ITIH3, PDE9A, SEPTIN7, TRMT6,
SPOPL, ABCA2, DAPK1, PLCXD2, ANTKMT, GTF2H2B, LAPTM4A, RCAN1, ISOC1, DRAXIN, RAB8B, OAS2, BTN1A1, FXYD2, CDK8, RP11-404O13.4, LTBP1, GNB1, STYX, FERMT2, TK1, ANLN, IRF8, DLG3, SSH2,
CYBRD1, RGCC, C17orf67, PREX1, RP11-111K18.1, LCP1, APOL3, LCT, SIX5, RAG1, TMEM63A, BMAL1, MEX3D, BMERB1, LSM12, CAMK4, CCNQ, MAP2K1, LST1, SUMO3, ATG4D, GNAI2, DNAH10, DMAC1, MICAL2,
PBXIP1, LTB, HKDC1, DERA, APTX, RETN, GPC3, CLSTN3, MTHFD2, PHC1, MAPKAPK2, VOPP1, ARPC4, CD244, SUN2, PIK3C2A, CLTC, SEMA7A, DST, RSL24D1, TCP11L1, UXS1, PTGDR2, SLC4A8

Down-regulated or lower (250):
AAR2, ABRACL, ABTB3, ACADM, ACADSB, ACBD5, ADAMTS19, ADCYAP1, ALDH1A2, ANKRD28, ANKRD52, ANXA1, ARHGAP12, ARID3A, ARID5B, ARL4C, ATPAF1, AVL9, BCL9, BICD2, BMAL2, BMP2K, BNIP3L, BPHL, BRCA1,
BTBD3, BUD23, C9, CABCOCO1, CALCOCO2, CAPN7, CBX5, CCR2, CD28, CD2AP, CD40LG, CD69, CD84, CELF2, CERKL, CHCHD2, CHI3L2, CMPK1, CNIH1, COMMD2, COMMD8, CPOX, CTDSPL, DCAF17, DENND10,
DPF3, EARS2, EFEMP1, EFR3A, EI24, EML4, EPB41L5, ERLIN1, ESRRA, ETV5, ETV6, FAM197Y2, FBXO21, FGFR1, FGFR1OP2, FKTN, FLT1, FOXK1, FURIN, FUT4, FUT8, FYRD1, G3BP1, GARS1, GCNT4,
GGCT, GIMAP1, GIMAP4, GIMAP5, GIMAP6, GIMAP7, GK5, GRSF1, GXYLT2, GZMA, H6PD, HDDC2, HES1, HHIP, HINT3, HLTF, HMGCS1, HSPD1, IFT88, IGF2BP1, IL2RG, INSIG1, IQGAP2, IRX3, ITGA4,
KDM5B, KIAA1191, KIF1C, KLHDC3, KLHL24, KLHL28, KLHL8, KRR1, KRT1, LAIR1, LPP, LRRC8B, LYSMD2, LZTFL1, MAPK6, MDM2, MED12L, MED28, METAP1, MGAT4A, MIX23, MOB1B, MRPL44, MRPS2, MRS2,
MYB, MYCBP, NACC1, NCOA3, NDST3, NEK7, NKX3-1, NOTCH2, NR1D2, NSF, OPN3, P2RY8, PAK2, PALM2AKAP2, PANK3, PCDH9, PDCD5, PELI2, PER2, PEX19, PEX5L, PFKFB2, PHF10, PI16, PLCH1,
PLCL2, PLEKHA1, PLEKHA8, POGK, POLR2D, PPM1H, PPP4R2, PPP6R1, PREX2, PRKCE, PRKG2, PRR29, PSEN1, PTER, PYM1, QTRT2, RAB11FIP1, RAB43, RAD23A, RANBP10, RASSF2, RBSN, REEP5, RNF11, RNF168,
RP11-420K14.1, RP11-86K22.1, RPF2, RRP1B, RSBN1, RSRC1, RUNX1, S1PR1, SCML2, SCP2, SECISBP2, SELENOT, SELL, SEPTIN2, SERINC5, SERPINB8, SHQ1, SIPA1L2, SIX6, SKA2, SLC4A4, SLFN11, SNAPC1, SNTB1, SPSB1,
SPTY2D1, SSB, ST8SIA4, STAT5A, STT3B, SVOPL, TAF8, TAL1, TCF7, TENT5C, TESPA1, TEX30, TFRC, TGFBR2, TGOLN2, TLE4, TM7SF3, TMED7-TICAM2, TMEM208, TMEM245, TNFSF4, TOMM20, TOP1, TRIM4, TRUB1,
TSHR, TSPAN7, TULP4, TYW3, UBE3C, USP16, VAV3, VMA21, YBX3, YTHDF3, YWHAB, ZBED6, ZFP91, ZNF100, ZNF175, ZNF22, ZNF260, ZNF322, ZNF33B, ZNF521, ZNF569, ZNF614, ZNF652, ZNF709, ZNF790

Study: GSE97513
